# RAB33B

Organism: Homo sapiens
Source: CM4AI KOLF21J CRISPRi Gene Perturbation Atlas, Harmonizome

Up-regulated genes (209):
AATF, ABCC11, ADAM2, ADAM33, AIPL1, AIRE, AKR7L, ALB, ALDH3A1, ALDH3B1, ALPG, AMER3, ANKRD53, APCDD1L, APOBEC1, APOC4, APOF, ARHGAP36, ARL14EPL, ARMCX5-GPRASP2, ARMH2, ASB10, ASIC4, B4GALT2, BIRC3,
BPIFC, BRAF, BTBD19, BTF3, C1orf141, C1orf162, C20orf144, C2orf81, C3orf22, C4orf33, C8B, C9orf152, CABCOCO1, CABP7, CCDC159, CD79A, CD8A, CEP295NL, CEP76, CFHR3, CIMAP1B, CLEC4G, CLIC4, CPA5, CPLANE2,
CPN2, CYBB, CYP4B1, DES, DIRAS3, DLST, DMAC1, DMRT2, DNAJC22, DSG1, DSPP, EBF1, EFHB, EHBP1, EMILIN1, ENTPD3, EQTN, ERAL1, EXOC3L1, EXOSC9, F2, FAM177B, FAM209B, FAM20B, FAM216B,
FBXO30, FER1L6, FGF6, FHL5, FLNC, GALNT5, GBP1, GINS3, GLT6D1, GMNC, GOLGA8O, GRAP2, H3-7, H4C14, HARS2, HCN2, HES3, HHATL, HLF, HRH1, IL22RA1, IRAG2, IRX5, KCNJ15, KCNJ5,
KCNJ8, KCNK4, KLHDC7B, KLHL33, KLK11, KNTC1, KRT222, LAPTM5, LCNL1, LILRB3, LIPF, LOXL4, LYPD5, LYZ, MAF, MAGEE1, MAP10, MAPK11, MCCC2, METTL26, MFSD6L, MGAT4A, MIOX, MS4A6E, MTMR12,
MYF5, NAB1, NFKBIZ, NKX6-2, NOB1, NPR3, NWD2, ODAPH, OOSP3, OR10A2, OR14A2, OR1L6, OR56B2, OR5H2, OR5P3, OXGR1, OXLD1, PAGE2B, PDCD1, PHF24, PITX1, PLD4, PLGLB2, PMCH, POU4F3,
PPEF2, PPFIBP2, PRKCH, PRR29, PRSS33, PSMD1, RALGPS2, RBBP8NL, RBM20, RIIAD1, RING1, RNASE6, ROPN1, RPL6, RTKN2, SELE, SERTM2, SFXN3, SGCG, SHCBP1L, SHISA8, SKIC8, SLC25A45, SLC7A4, SLITRK3,
SMIM9, SPACA5, SPMIP7, SPNS3, STAB1, SULF1, SYNGR3, TBATA, TBC1D3L, TBX20, TEX35, TEX38, TFAP2D, TGM1, TGM4, TGM5, TIMD4, TINAG, TMC8, TMPRSS13, TNFSF10, TNFSF15, TRH, TRIM6, TTC23,
TXNDC8, ULBP3, UPK3A, WFDC6, YIPF7, ZAN, ZC3H14, ZDHHC3, ZNF576
